Organism: Homo sapiens
Source: BioGRID ORCS
Library: Avana (CRISPRn, knockout, Cas9)
Format: Pool, negative selection
Genes scored: 17670
Analysis: CERES
Hit criterion: Score.2 (FDR) < 0.05
Study: Meyers RM (2017), PMID 29083409

Hits (1914):
RAN, POLR2L, RPL37, SS18L2, SNRNP200, SARS1, YRDC, BUB3, PSMB3, PSMB6, EIF2S1, PSMA3, RPL12, NEDD1, SF3A1, PHF5A, POLR2J, KIF11, EEF2, CDCA8, SNRPD1, PSMA6, RPL4, FAU, AIRIM,
PSMD14, RPL23, RPS20, YARS1, CCT3, TBC1D3C, POLR2I, PSMB4, DONSON, CDC123, SMU1, PSMB5, RRM2, COPB1, PCNA, VCP, DBR1, SF3B4, PSMD7, CDC27, FARSB, SNRPF, RPL9, PSMA1, SRSF2,
TXNL4A, GINS2, RPL11, RACK1, PRPF19, CDK7, POLR3A, SF3A3, ANKLE2, NCBP2, BUD31, SF3A2, ESPL1, POLR1C, HNRNPK, PSMA5, TARS1, RUVBL1, SPC24, RPS6, MED30, DDX49, MTBP, THAP1, SBDS,
RPL27, CHMP6, PRELID1, SNRPA1, RNPC3, POLR2A, DHX37, CDC16, NELFB, EIF3A, SCAP, UTP4, MASTL, RRM1, PSMD6, RNGTT, ETF1, DPAGT1, CDC45, LSM2, SNAPC3, LUC7L3, POLR2D, MAK16, CDC5L,
COPB2, WEE1, COPA, RPS11, WDR18, SAE1, RPL19, COPG1, RPS13, DUT, RPS9, CHAF1B, ZMAT2, ATP6V0C, SNRPD2, RSL24D1, PRPF38A, SNRPB, PAFAH1B1, ATP6V1B2, RUVBL2, POLR3H, PSMD4, UTP15, WDR82,
TRMT112, CDC7, GUK1, HAUS1, DDX55, KIF18A, PELP1, PMPCA, PFDN2, SFPQ, KPNB1, CHEK1, CHD4, MYC, DYNLRB1, GPN2, POP5, LRR1, UBL5, RBM25, XAB2, NIP7, PRPF31, GEMIN5, RFC2,
SNAPC1, POLR3B, SUPT6H, DNAJC17, RPL7, GINS1, RPL10A, POLR3K, ATP6V1F, HAUS5, CPSF4, RPLP0, AURKB, SNU13, RPLP2, RPS16, PUF60, PPP1R8, TBC1D3H, EIF3I, PSMC5, CCT4, TUBB, DDB1, INTS9,
ATP6V1A, ZBTB11, LTO1, PMPCB, NACA, TIMM10, RCC1, RPL14, RAD21, NOP58, MED11, RPS29, EIF3G, DYNC1I2, RPL24, FBL, GTF2B, VPS25, CDC20, PRPF8, PSMD3, RPL3, MMS22L, AARS1, NEDD8,
NLE1, RPA1, NUDT21, AFG2B, PSMA2, SF1, CLTC, POLR2E, NARS1, SF3B5, TXN, SNW1, SSU72, PSMB2, INTS11, PLK1, NUP133, SOD1, PRC1, COPS6, TRNT1, RPP21, PRPF38B, SNAPC5, PPWD1,
TIMELESS, TRAPPC3, CENPW, TCP1, CWC22, ATP6V0B, RPL18, RBM8A, DTL, LYRM4, TRRAP, POLD3, CDC23, TRAPPC1, CDK1, PDRG1, ALG11, BIRC5, BRF2, TOP2A, SRSF3, SRP14, RBM22, POLE2, IK,
ARL2, SDE2, COPS5, PPP1R12A, ELP5, OSGEP, ELL, LONP1, RPS25, RRS1, WDR43, XRCC6, HSPA9, NCAPG, ACTL6A, ANAPC11, H3C15, RABGGTB, ECT2, CRCP, LSM8, ZPR1, SNRPE, TSR1, NSF,
POLR1A, NVL, DHX33, EIF4A1, INTS3, KARS1, MIS18A, PPIL1, CKAP5, DHX8, HSPE1, WDR77, XPO1, MCM5, ACTR1A, DHX15, SAP30BP, EIF2B3, IARS1, RPAP1, PRIM1, SRSF7, HEATR1, DDX56, TBCB,
RPS28, SEC61A1, RPL17, SNRNP40, TAMM41, PCBP1, WDR74, MED8, INTS6, WBP11, CIAO3, PSMA4, GPN3, PWP2, NDC80, TTC27, DAD1, SMC2, RAE1, EIF3E, CDK9, EIF5, CNOT3, LSM7, RACGAP1,
POLE, DYNC1H1, NHLRC2, PCBP2, PSMC3, USP36, NAA50, SNRPC, NCBP1, U2AF1, DTYMK, ARIH1, COPZ1, WDR5, RPS15A, ALG2, CLNS1A, RPL7A, RPA2, U2AF2, AQR, RPL27A, SEC13, SMG1, ATP1A1,
HDAC3, WDHD1, DDX47, BUB1B, WDR75, FOXD4, RPL18A, NUP85, WDR3, RPL32, DHDDS, PAK1IP1, EIF1AD, CAPZB, SLC39A7, CPSF1, RPS18, ANAPC4, RBBP5, CFAP298, EIF3CL, CTCF, EIF3B, POLA2, ARF4,
GRB2, CENPK, PDCD11, ELP1, ORC6, NOL10, IMP3, RPS3A, UBTF, UBE2M, EIF4A3, SLU7, PRMT1, RPS17, RPS8, USP5, UTP20, IPO13, IMP4, HYOU1, TUBG1, SPC25, GPN1, EXOSC4, RPAIN,
BCAS2, GSPT1, RPL35, CCT2, RPL5, POLR1E, TUT1, ISCU, MRTO4, NMD3, RPS19, TOMM22, MIS18BP1, TUBGCP2, ECD, VARS1, CENPN, DDX54, EFTUD2, RPL8, SRSF1, PSMD13, TRIAP1, ATP6V1G1, SNIP1,
SNRNP25, NOC3L, GNL2, UBR4, PRMT5, EIF3M, HSPA5, GTF2A2, RPP40, PSMG4, CARS1, QARS1, COPS8, RPL23A, TONSL, MCM7, BRD4, SBNO1, TAF6, MARS1, YKT6, NUP88, POLR2B, SNAPC2, NFS1,
KIF23, SUPT5H, PMF1, RPA3, SACM1L, ZNF207, MCM2, PSMA7, NOL6, CHERP, NIFK, COPS3, PSMD1, RSL1D1, URB1, RRP12, LETM1, EIF2B2, NOP56, LSG1, BANF1, WNK1, UFM1, IARS2, ZMAT5,
GGPS1, ZNF830, RPN1, PAM16, TINF2, GTF2E1, PRPF3, PDCD2, RPP14, CHMP2A, RBM14, ATP2A2, NOL9, PSMC6, TICRR, SNRPG, SCFD1, EIF3D, EP400, SRP54, PPP6C, EPRS1, ST20-MTHFS, PPP1R2, NUP93,
NUS1, PPP4C, ACTB, SPOUT1, ELP6, WARS1, CIAO1, RPP30, MTREX, PKM, SF3B1, DDX42, POLR2H, OIP5, HAUS4, SF3B2, FXN, CCNA2, RPS14, DCTN5, POLR2C, UBA2, NRDE2, ZNHIT2, POLR2G,
ERCC2, NUTF2, ANAPC2, CDC42, HAUS6, NOP10, EXOSC8, CIAO2B, RABGGTA, ITGAV, SF3B3, PFN1, MMS19, RPAP2, DDX41, HARS1, COPE, HINFP, WDR12, CPSF2, FCF1, NUF2, ESF1, URI1, RTCB,
PDAP1, SSRP1, TOE1, SMC3, PABPC1, XRN2, NUP205, METTL3, PFDN6, SRP72, NOP2, RPL26, PPP1R10, BUD23, INTS7, FDPS, SIN3A, MDN1, DHPS, CEP43, BYSL, PSMG2, MED22, EIF3H, EIF5A,
COG3, EIF3F, PTPA, RPS12, WDR1, ALG14, NOP16, WDR55, CDCA5, RFC3, POLR2F, NRF1, DDX10, HNRNPU, POLR3F, VPS41, PPP1R11, ENO1, ACTR2, NXT1, YJU2, MAD2L2, UFD1, GET3, PSMD11,
NBAS, PSMD2, KRI1, FBXO5, RMP64, HSPD1, VIRMA, CSNK2B, ARCN1, SASS6, MTOR, RRN3, SYF2, JUP, POLD1, ALDOA, TNPO3, CRKL, NMT1, RFT1, RPS3, MED18, NXF1, CLP1, EBNA1BP2,
METTL16, TMED2, YARS2, POLR1H, BRIX1, HNRNPC, RPL36, NFYC, SART3, PPAN, CSE1L, ELP3, SNRNP70, UTP3, UPF1, TTC4, PHB2, ERH, POLR2K, KRAS, TFRC, AHCTF1, CDC6, KANSL3, EIF6,
SRBD1, DPH3, CDC37, CNIH4, THOC7, DCTN2, RPF1, KRR1, PSMD12, CMTR1, PKMYT1, SRSF11, ARMC7, INTS5, CACTIN, DNAAF10, TPR, DNAJC9, RPS27A, RBBP4, GTPBP4, DMAP1, NHP2, EEF1A1, CHCHD4,
SHQ1, TUBGCP4, SGO1, RPL38, RPS15, TUBGCP5, CDT1, MIS12, NUP43, NELFA, CEP131, ELAC2, RPS5, PPP1R7, ANAPC5, MED6, SRP68, ISY1, MFAP1, SMC4, GEMIN6, EXOSC6, NAPA, PLRG1, DENR,
SON, CENATAC, EWSR1, CINP, TGS1, COPS4, RPS24, MNAT1, NUP107, NUDC, DDX23, HYPK, ZNF559, SMNDC1, NCKAP1, LSM3, PLK4, KDSR, PPP2R3C, PSMG3, PRPF6, SYMPK, RPL15, PYROXD1, NSA2,
MCM4, PRPF4, GRPEL1, TARDBP, CDIPT, PABPN1, UBE2I, TRAPPC4, SMG5, NAT10, RBBP8, ACO2, RPL31, RAC1, RIOK1, CDK11A, ABCE1, RPS27, NPLOC4, TAF1C, USPL1, GINS4, DARS1, DCTN6, EXOSC2,
BCL2L1, ILF2, TOPBP1, MRPS21, EXOSC5, RNMT, PRELID3B, TMED7, CSTF1, NAE1, PGS1, BRF1, DDX20, PSMC2, EXOSC7, RFC5, MYH9, UPF2, PGD, METTL14, ACTR10, PSMG1, ROMO1, TSEN54, EIF4E,
NOP9, ATP6V1E1, POLR1B, SYS1, DHX9, TBCD, BOP1, DDX24, DCTN3, CCT8, PHAX, CENPA, CPSF3, DDOST, PES1, CCT5, SOD2, GARS1, PTPN23, GINS3, RPL37A, RNPS1, GEMIN4, EFL1, SEC61G,
KIN, CENPC, TANGO6, KMT2D, MAU2, GMPPB, ERBB2, ITGB5, WDR7, GAPDH, AQP7, TAF8, IPO7, PPP2CA, CAP1, HNRNPM, CCT6A, PSMC1, VPS13D, JAZF1, NRBP1, RAD51D, GET1, ANKRD20A2P, POLD2,
TTF2, DDX51, OR4F4, TPI1, TSPYL5, NOL8, NOC4L, BCLAF1, RGPD6, RBM39, TOP3A, RPL13, PCID2, ZBTB35, SRRM1, VPS29, SNRPD3, TIMM9, KCMF1, LARS1, CHAF1A, RPL34, THOC3, PARD6B, MCM6,
SLC7A6OS, SUPT16H, HAUS3, AGAP6, VMP1, ACTR6, H2BC11, VMA22, CRNKL1, BORA, CTDP1, ADSL, NDE1, PRRC2A, IFITM3, H3C13, PAXBP1, NUP160, DDX18, GTF2H4, TMA16, RTRAF, NUP214, SEM1, KTI12,
PI4KA, MAT2A, STX5, NBPF11, TAF5, CCND1, CNOT9, SAP18, CCAR1, PGAM1, ELP2, POLR1F, DNM2, INCENP, RPLP1, 729574, PFDN1, SNUPN, MED4, TERF2, YEATS4, PDE4DIP, EIF2B4, GRWD1, GOSR2,
MRPL21, RAD51, IER3IP1, U2SURP, TARS2, TRAPPC8, UTP11, SEH1L, EXOSC10, SFSWAP, ZNG1B, SNF8, RRP15, LSM6, MRPL27, TUBGCP3, SOS1, FMC1-LUC7L2, NUBP1, TBCC, TAF7, POTEG, POLR3C, INTS1, PPIL4,
FNTB, COPS2, RPSA, SCD, GOLGA6A, NOTCH2NLA, TEX10, PWP1, PPP6R3, GCN1, PHB1, THOC1, GPS1, RBM4, VPS18, MAD2L1BP, MYBBP1A, RBM19, RANGAP1, NOP14, MRPL33, NUP153, CCNL1, ATF4, PTPN11,
SNRNP27, H2AC20, FEN1, UBE2Z, OSTC, CDC40, POLR3E, ANLN, SENP6, RBM28, TBCA, NUP54, TRA2B, UTP23, IPO9, GTF3A, STIL, EMC3, FAM86B1, NUP62, MVK, VMA12, AK6, URM1, ACTR8,
GNB1L, RPL41, VPS28, GTF3C6, SDHC, RTTN, AFG3L2, HJURP, NBPF3, THG1L, NUP98, ALG1, UQCRH, MCM3AP, SLC25A28, NAPG, EXOSC3, UBA5, DDX11, NAA35, PPP1R15B, PCF11, RPS23, PIK3C3, CDC73,
BUB1, CFL1, MVD, RUMY2, NAA15, ZNF492, FIP1L1, USP8, RBBP6, GBF1, MED26, EIF2B1, SNAP23, BCAR1, PSMD8, POLE3, SKA3, KAT8, HMGCS1, CUL1, MRPL10, SETDB1, ABCF1, EXOC3, NCAPD2,
MRGBP, RPS2, NDC1, PPIE, RARS1, TMEM258, UFL1, RPL6, SDHD, SUGP1, GMPS, BMS1, BRCA1, AFG2A, ZRANB2, SNAPC4, RNF4, KRABD5, SNRPB2, CTNNBL1, RBM48, FTSJ3, RCL1, PPA1, EEF1B2,
ACIN1, PSMB7, NAA20, ILF3, SPDL1, ZC3H8, MOCS3, CMPK1, TIPRL, MFN2, NOB1, VPS35, MED17, CCNH, NUP155, RPL17-C18orf32, TIPIN, ATP5MF, DDX59, NOL12, CLSPN, EEF1G, SEC63, TPT1, CIAPIN1,
TRAPPC11, ESS2, DR1, UBAP1, CYCS, GNL3, BRK1, RPTOR, XPO5, PTK2, POLR3D, METAP2, DOLK, TRAIP, COX17, SART1, SPATA31A6, UNC45A, RAD51C, PHF12, LRRC37A3, NFYB, RPF2, ILK, COG2,
PPIH, UBA52, HIRA, RIOK2, HSP90B1, PSMB1, MCM3, DNAJC11, MPHOSPH10, TOMM20, SPCS2, ANAPC1, TLN1, EIF4G1, ZNF407, MRPL43, RBAK-RBAKDN, CCDC86, TUBB8, SNRNP35, INTS4, DPH2, TSLIG3B, MCMBP, BDP1,
ORC1, RBMXL1, COX7C, AAMP, POP1, ATR, TFIP11, TIMM44, EEF2KMT, ZNHIT3, UBQLN4, DHX36, RPE, CHORDC1, INS, VPS33A, HEMK2, GOLGA8K, PRPF40A, OVCA2, MED28, PELO, USP37, SEC62, CENPH,
SKIC8, DBF4, UBE2L3, NUDT4, ZNF574, ATL2, YBX1, GOLGA6L1, TMED10, RPL28, UBA3, SF3B6, UTP25, BRAT1, GTF2H1, STRAP, RPL30, RSAD1, HSCB, ICE2, MYBL2, CSTF3, HNRNPH1, EIF4G2, MBTPS1,
SRP19, MST1, KIF14, EAF1, HSPE1-MOB4, TPX2, DPH1, SMN2, RBM17, RPL36AL, CBX1, XRCC5, HNRNPL, PREB, ARHGEF7, ATP5F1B, NAA25, NPIPA1, GTF2H2C, DIS3, PPARGC1B, SPCS3, DHX16, KIF20A, KIF18B,
MEPCE, TOMM40, BARD1, NSMCE3, CCDC174, H2BC13, KATNB1, FARSA, ACLY, RMI1, MSTO1, LSM4, RFK, NUBP2, KNL1, AKIRIN2, CPSF6, THOC5, INTS2, ATP6V1D, PDCD6, SLC39A10, TBCE, TTC1, METTL1,
CRK, RPL29, DSN1, PPP1CA, HAMP, RPS19BP1, CEBPZ, H2BC6, IPO11, STAT5A, ZBTB17, LAMTOR2, ANAPC13, TAF2, ARPC4, RRP7A, WTAP, DOHH, PPP4R2, RIC1, OTOP1, EPC1, VEZT, KLHL11, GOLGA6L6,
ZFP69B, NDOR1, YAE1, UTP18, WDR73, SDAD1, TSEN2, ZNF676, DNAJA1, TTI1, PPIA, MAD2L1, PAF1, BNIP1, ADAT2, STRIP1, WDR46, OR1E2, TSG101, CTNNB1, CTU2, POU5F1B, LENG8, RTF1, INTS8,
LINC03124, AURKA, CBLL1, MARS2, TTI2, NR2C2AP, DDX19A, NSMCE1, RPN2, NCAPH, RFC4, TSACC, PSME1, RPS7, ZNF687, CHCHD1, DNAJB11, MED9, LCE1C, NPAT, SUPV3L1, HMGN2, TICAM2, ING3, RNF20,
ANKRD49, PC, GLE1, PNN, TPRKB, PITRM1, PRPF39, GABPB1, PFDN5, TRIP13, MRPL12, CAMLG, NDUFS5, MRPS7, CTR9, DDX1, NOP53, MRPL49, CENPF, ATXN7L3, IFT70A, INTS14, ATP5MC1, PLA2G10, PPIL2,
H2AC12, SINHCAF, NOPCHAP1, ZNG1C, DPM2, PTAR1, ZNG1E, URB2, CEP192, RPAP3, KIF2C, OR5K2, EGFR, TSFM, SPTSSA, ATP5F1D, SEPHS1, ALYREF, EXOC8, GMNN, ISCA2, RTF2, DLG1, FBXO11, ARF1,
ALG1L1P, CCNK, FAM133B, NIPBL, KRTAP4-2, PLAGL2, PSMC4, HERC2, SLC35B1, SPTLC1, DPH5, OR1J1, FAM25G, ARGFX, KDM2A, PRKRA, PXN, POGZ, CHMP1A, SLC25A10, LTV1, ARGLU1, ZCRB1, SEC61B, TIMM22,
ICE1, H2BC14, DDX6, NOL11, TMEM167A, MED20, TMSB10, TPP2, TTK, TFB2M, FAF2, ISG20L2, GTF3C5, KCTD10, SPRTN, ZNF254, HAUS8, PRKCI, RARS2, SULT1E1, YJU2B, NDUFAF8, COX5A, TRMT5, DAP3,
FDXR, KAT5, CHMP5, CYC1, TIMCC, EIF4B, RANBP2, MRPS23, COA7, SRFBP1, MED7, PPY, EIF2B5, ATP6V1H, UBE2C, ZNHIT6, RPL7L1, GFER, NOC2L, MOG, H2BC4, SURF6, HMGCR, TUBGCP6, TUBA1C,
ARL4D, HARS2, RAB6A, TRNAU1AP, WDR70, GSDMA, LIN9, EIF1, SRCAP, TADA2A, C19orf53, NAF1, KANSL2, TELO2, LSM11, C17orf58, SMC5, VPS51, VHL, RAB10, MRPL4, MRPL9, PNPT1, XPOT, NKAPD1,
H2AC4, CNOT2, NUCB1, STARD7, DNTTIP2, NOM1, IYD, MYO1H, PPP1CB, BANP, ATP5F1E, GJA3, MTRNR2L8, CENPX, UBE2J2, OR7D4, RCC1L, SKA1, DCLRE1B, GEMIN7, KRTAP5-7, MRPL55, MLX, SETD2, GLMN,
TEDC1, MRPL38, NPM1, ARF6, CFAP20, DNAJA3, RAB7A, YEATS2, CYFIP1, CYB5R4, ABCB10, CENPT, ATP6V1C1, OR6F1, SERBP1, SETD1A, CCNB1, GTF2E2, C9orf78, UNC50, RAD9A, E2F6, MRPL45, PAXIP1, POLG2,
NOLC1, MRPS14, CFLAR, COX15, FASN, RRP1, MTRNR2L1, NUCLEOLIN, EPN3, ARHGAP11B, TRIT1, CDK2, CCDC59, TEAD4, XRN1, TXNL4B, WDR25, TACC3, HNRNPR, RSRC2, EXOC7, DPH6, PUM1, DDX27, CLASRP,
SARS2, CCDC144NL, C19orf25, TRAPPC5, NOL7, TP53RK, OR2T3, STX4, CDAN1, SMG6, ANAPC10, PEF1, SQLE, MED21, FAM32A, UTP6, EDAR, WDR26, TBKBP1, MBTD1, RNF123, PTCD3, SUCO, TUBD1, LSM5,
H2AZ1, GSTT2B, OR11H1, SEPTIN2, NDUFB6, TMEM97, BPTF, TVP23C, TIMM29, KLC2, TRIR, MED31, WDR48, STX18, GTF2F2, FCGR1BP, PDCD7, USF2, ELP4, HGS, USP39, BAP1, PPIAL4D, POP7, TBL1XR1,
TAPT1, RFX5, CYB5B, RNF14, MRPS11, RGP1, MINDY1, GTF2A1, MSL1, CYS1, SRSF10, PPRC1, WDTC1, CIT, KRT8, AARS2, FAM219A, NAGLU, CRIPTO, RHPN2, DNAJC8, PTPMT1, ZNF816-ZNF321P, MRPL53, XRCC3,
BAK1, EPOP, KANSL1, ARPC3, ASNS, TMED8, COQ4, IPO5, UBE2D3, EPC2, SSR2, HEATR6, BTBD9, ZNF442, VPS72, UBA6, SLC35G6, FLII, OR4K1, EXOC5, TAF10, GTF2H2, TRIM49C, PIGO, MRPL16,
SEC16A, SCNM1, GFM1, PPA2, GALP, PSD4, FRG2, FDFT1, MRPL50, PAGR1, PEX11B, KRT10, RPRD2, BTF3L4, ELOA3BP, MYO18A, ZNF317, CLK2, ZNF658, NUP35, REV3L, NBPF15, HMGB1, CTPS1, DPY19L2,
KBTBD2, ZFR, GTF3C2, DNM1, TADA3, SMG7, BRD8, WBP1L, SRPRB, OR1J4, CXXC1, PRKAR2A, KHSRP, E4F1, VPS26A, PALM2AKAP2, CCDC144A, ITGB7, NSRP1, C17orf75, SRP9, TRPM7, PRRC2C, HECTD1, USP10,
CACNB3, ZSCAN20, UFSP2, CRLS1, SAP130, ATP6V0A1, SLC9B1, GGTLC2, USE1, CCT7, ANKHD1-EIF4EBP3, TCERG1, YAP1, OR4F21, DNMT1, TBC1D3B, MRPL14, CARM1, QRSL1, SDC1, DHX29, ASB4, FGF10, HOXD13, METAP1,
METTL17, IMPDH2, KRTCAP2, PNKP, H3-3A, XYLT2, PRAMEF6, NUP58, HS6ST1, SSBP3, PPP2R1A, DNLZ, SGF29, OR7A17, WHAMM, RAD17, GTF3C4, ZNF382, ODR4, OR2M3, CEBPA, DIPK1A, GATAD2A, RINT1, RBM4B,
TUBA3D, TTC7A, NSD1, ANKRD36, ATP10B, YTHDC1, DHFR, EXOC4, RHOQ, MRPL39, GOLGA6L10, AAAS, ATP5PB, GOLGA8M, EARS2, SSB, SCRN2, IFITM2, CWC27, EIF5B, SRSF6, SKP2, AP2S1, OLFML3, TBL3,
ASNSD1, NSL1, SMARCB1, SLC4A5, TATDN3, C1QBP, CHTOP, TEDC2, GAK, SREBF1, TFAM, ARRB1, ZNF284, STON1-GTF2A1L, PYM1, COG1, CHGA, WDR33, PPM1E, ISCA1, CEP85, VPS39, PIP5K1A, PTCD1, CUL2,
ST20, RNF8, AGO1, MRPL15, DDX17, PAQR6, SLC7A8, LSM12, MRPL18, SUMO2, RBM5, H2BC10, PI4KB, ZCCHC9, SDHAF2, HNRNPCL1, NDUFA2, ZNF468, NBEAL1, YY1, MRPS6, PARS2, GTF3C1, MRPL35, ZYG11B,
ORC4, SKAP1, DNAH2, NPEPPS, GOLGA8N, H2AC13, CC2D1B, COG4, TUSC3, MANF, SPDYE2, CENPE, CHTF8, ORC5, LST1, AGAP5, RTEL1, OR4E2, KIFC2, RABIF, ACACA, TSEN34, IQGAP3, NOS1AP, SKP1,
TAF1B, SETD1B, TXNRD1, MRPL36, VTN, ITGB1, UQCRC2, LIMS1, ATPAF2, MTPAP, CPNE7, UBXN4, CNOT1, CFD, CDK12, TOR2A, WSCD2, GTF3C3, LSP1, MAX, WRAP53, TEFM, MICOS10, H2BC18, ZFP90,
ACTR1B, RAB11A, H2AX, SMURF2, IRF2BP2, SSH2, PAICS, MRPL41, PSAT1, TIMM13, OR7A10, TNNT2, DNM1L, ASB6, GTF2H3, ARF3, FNBP4, EXOC1, PRP4K, MRPL57, YIPF5, DDX52, AMBRA1, MGAT1, SMARCA5,
ADRM1, DCAF6, INO80, PFDN4, GPR179, CSNK1A1, COXFA4, MKRN1, FARS2, KDELR1, UROD, WASF2, SPATA31G1, FBLIM1, SMCR8, MZT2A, TMEM184A, ARPC5, MZT1, NPB, SAMD4B, EIF3J, OR2A1, ALG6, PIK3R4,
ZZZ3, OR2T5, IGF2BP1, OR4N2, PRORP, NDUFB10, SPAG9, TUBE1, CERT1, MRPS16, NPL, ARFRP1, RBM27, AP2M1

Screen: Cell-essential genes in C2BBe1
To identify gene hits at an FDR < 0.05, ORCS estimated FDRs for the CERES Avana dataset using customized gold-standard positive and negative sets of genes. The custom positive set included genes essential in at least 90% of cell lines in both the CERES Avana dataset (PMID:29083409) and the 10 lines included in Bertomeu et al. (PMID:29038160). The custom negative set included genes essential in zero cell lines from one of the two datasets and in <=10% of the other dataset.
Cells: C2BBe1 (Colonic Adenocarcinoma Cell Line)
Setup: Timecourse, 21 Days
Phenotype: cell proliferation
